Organism: Homo sapiens
Source: Harmonizome dataset Carcinogenome Chemical Perturbation Carcinogenicity Signatures
Set type: small molecule perturbation
Association: gene-small molecule perturbation associations by differential expression of gene following small molecule perturbation
Measurement: gene expression by L1000 assay

Increased expression (21):
C2CD2, DYRK3, ADAM10, PPARG, ADO, AGR2, ID2, FZD2, HERPUD1, LPL, CHAC1, MINDY2, ID1, CCL2, NRBF2, MSTO1, IL7R, TCTA, CNPY3, TLCD3A, TSPAN8

Decreased expression (18):
- HAT1 (histone acetyltransferase 1)
- CHIC2 (cysteine rich hydrophobic domain 2)
- TXNDC9 (thioredoxin domain containing 9)
- LYPLA1 (lysophospholipase 1)
- NT5DC2 (5'-nucleotidase domain containing 2)
- MRPL15 (mitochondrial ribosomal protein L15)
- RXYLT1 (ribitol xylosyltransferase 1)
- LYPLA1-TCEA1 (LYPLA1-TCEA1 readthrough)
- LIPT1 (lipoyltransferase 1)
- DYNC1I2 (dynein cytoplasmic 1 intermediate chain 2)
- ATP6V1H (ATPase H+ transporting V1 subunit H)
- RBFA (ribosome binding factor A)
- UNC50 (unc-50 inner nuclear membrane RNA binding protein)
- TRPS1 (transcriptional repressor GATA binding 1)
- CAMLG (calcium modulating ligand)
- ACTR10 (actin related protein 10)
- RASL11B (RAS like family 11 member B)
- GRAMD2B (GRAM domain containing 2B)

Set: CRCGN016_MCF10A.WT.HP_24H:K02
phthalamide 33.43 um perturbation at 24 h in MCF10A.WT.HP (Carcinogenome)
